CPC009 HA1E 6H-BRD-K78167523-10.0
Homo sapiens, Enrichr library LINCS L1000 Chem Pert

Set type: genes differentially expressed after treatment with a drug or compound
Resource: https://clue.io/

Up-regulated or higher (26):
GNAI3, C6orf62, DIPK2B, ST6GAL1, DAG1, ACSF2, G3BP1, ITPK1, BCL7A, AP1M2, DUSP7, RALGDS, STK38, NMT1, FLAD1, ESR1, DCAF6, CCNC, PAIP1, CD8B, ASGR2, GATA3, RABIF, APOC4, CAB39,
TRAPPC3

Down-regulated or lower (37):
- ACKR4 (atypical chemokine receptor 4)
- ALPK1 (alpha kinase 1)
- APEH (acylaminoacyl-peptide hydrolase)
- ATP2B1 (ATPase plasma membrane Ca2+ transporting 1)
- BBIP1 (BBSome interacting protein 1)
- BCL2 (BCL2 apoptosis regulator)
- BEX4 (brain expressed X-linked 4)
- CFLAR (CASP8 and FADD like apoptosis regulator)
- CHAC1 (ChaC glutathione specific gamma-glutamylcyclotransferase 1)
- COCH (cochlin)
- COMT (catechol-O-methyltransferase)
- CPS1-IT1 (CPS1 intronic transcript 1)
- CRCT1 (cysteine rich C-terminal 1)
- CYP2R1 (cytochrome P450 family 2 subfamily R member 1)
- DENR (density regulated re-initiation and release factor)
- DKFZP434A062 (uncharacterized LOC26102)
- DUSP4 (dual specificity phosphatase 4)
- DYRK2 (dual specificity tyrosine phosphorylation regulated kinase 2)
- EIF2D (eukaryotic translation initiation factor 2D)
- GOLGB1 (golgin B1)
- HPCAL4 (hippocalcin like 4)
- HUNK (hormonally up-regulated Neu-associated kinase)
- HUS1 (HUS1 checkpoint clamp component)
- KLHL26 (kelch like family member 26)
- MAIP1 (matrix AAA peptidase interacting protein 1)
- MAPKBP1 (mitogen-activated protein kinase binding protein 1)
- METRN (meteorin, glial cell differentiation regulator)
- MLLT11 (MLLT11 transcription factor 7 cofactor)
- NALF2 (NALCN channel auxiliary factor 2)
- NNT (nicotinamide nucleotide transhydrogenase)
- PPP2R5D (protein phosphatase 2 regulatory subunit B'delta)
- PRNP (prion protein (Kanno blood group))
- PTCD1 (pentatricopeptide repeat domain 1)
- PTGES (prostaglandin E synthase)
- SKP1 (S-phase kinase associated protein 1)
- SLC35B1 (solute carrier family 35 member B1)
- TAF1A (TATA-box binding protein associated factor, RNA polymerase I subunit A)
